Organism: Homo sapiens
Source: Enrichr library Table Mining of CRISPR Studies
Set type: hits from tables of published CRISPR screens

Genes (9):
MBD3 FAS LIF DNMT3L ITGAV DUSP10 H2AZ1 GAPDH PRKCD

Set: Qrt information primer pcr, PMC5674518 (Table1)
Study: PMC5674518
